Set: TNKS
Species: Homo sapiens
Database: Harmonizome dataset LINCS L1000 CMAP CRISPR Knockout Consensus Signatures
Description: tankyrase, TRF1-interacting ankyrin-related ADP-ribose polymerase.  (NCBI Entrez Gene Database, 8658)
Link: https://ncbi.nlm.nih.gov/gene/8658
Set type: gene perturbation
Association: gene-gene associations by differential expression of gene A following perturbation of gene B
Measurement: gene expression by L1000 assay

Increased expression (249):
CLC HERPUD1 CA2 ARNT2 CXCL10 ALOX5 TNFSF10 PRG2 CXCL11 CPB1 DEFA4 CXCL9 CHI3L1 CD40 ANXA3 MS4A3 CFB ZNF395 DNAJA3 ELANE BMP4 HTRA1 SAMSN1 JCHAIN GJA1
C3 HLA-DQA1 PLAAT4 EVI2A GPRC5B MNDA CAV1 IDO1 SLPI PRTN3 SNAP25 LTF PLA2G4A TGM2 SCGB2A1 AZU1 FKBP4 SCGB1D2 GPNMB CYBB BEX1 SCD VEGFA BPI PRKAR2B
ANXA4 MICAL2 WFDC2 CEACAM8 COL4A5 ESR1 RNASE1 MYOF SERPINA1 RNASE2 TNNT1 ORC1 CTSG FTH1 GMPR CASP10 SLC16A1 VTCN1 HOXB2 TPSAB1 SIRPA CD38 CCR2 HLA-DMB HK2
RTN3 GPX1 HHEX H1-2 PDGFC CD74 ITGAM CLEC5A RALB CCL4 GBP1 EPX ZFPM2 ENTPD1 SCPEP1 IPO13 CCL2 CKS1B CSF2RB ADIRF CCL8 CEACAM6 NXN KCTD14 APOBEC3G
APOC1 NCF1C LXN BTG3 GIMAP4 CNN3 WASHC4 TBC1D9 ADAMDEC1 SLC2A3 FBLN1 RPS6KA5 MT1E AKR1C3 EMP3 FRZB ITGAE SLC7A8 NFE2 MYH10 FN1 WSB1 TGFB1 CHST15 DDIT3
ST18 CCK PYCARD SLC2A5 MARCHF1 CITED2 CDCP1 SLC38A1 PLK2 XCL1 SOX17 RNASE3 SLC7A7 MMP8 KRT19 CYP1B1 TPD52 ST6GAL1 IRS2 CEACAM1 BASP1 LGALS2 PRKCI CD86 NPY
EREG MGAM RARRES2 G0S2 LRRC17 SNX10 NCF4 ADCY1 LPAR6 TST S100A4 SRGN PLEKHM1 HK1 MCTP1 LST1 OLFM4 RIN2 C3AR1 NLRP2 STXBP2 WTAP CAPG MEIS1 MEIS2
NTS MUC16 CLGN CAMP PTGER3 TMBIM1 CYBRD1 GPR65 NAV3 MMP11 SLFN12 SUPV3L1 STXBP6 PLOD2 SST ELOVL5 CRISP3 MINPP1 MBOAT7 GRB7 KAZN LYPD1 PER3 APOB FST
NDFIP1 RESF1 CHAC1 PFKM NVL TES SNX5 PDE4A C14orf132 EXT1 SOD2 LRIG1 PLIN2 EIF5A PPP1R3C GAD1 TMEM165 SLC30A1 NEFH SLC38A2 TMEM158 NIBAN1 CCP110 EAF2 CPA3
SH3BGRL ERBB4 NUPR1 WBP1L CTBP2 ZNF423 PBX1 CD46 WT1 TMEM126B PLAAT3 NDUFB8 ATP2B2 MPO STX3 FCGR2B RCBTB2 INSIG2 AKR1B1 FIS1 SLC26A2 CSF1 CTSH C1orf54

Decreased expression (250):
HOPX, XPO7, METRN, SPRED2, AQP3, LY6D, HOXC6, SERPINB5, SSBP2, FBXO11, GMDS, SPRR1B, TYRP1, CXCL5, RCAN1, S100A7, COL9A3, IGFBP2, MAP7, PDLIM2, SERPINB6, CASP7, TFF1, SERPINB4, TUBB2B,
ATP8A1, S100A2, ZMAT3, KRT6A, ALDH1A3, NEBL, SPINK5, SCRG1, LMCD1, HSPB1, IMPA2, COPS7A, SPRY4, AMACR, SPRR1A, DSG1, KLF4, DLST, CLTB, SRPX2, TAGLN2, HMGCS1, SDC2, ID4, KRT13,
XIC, KLF6, FABP7, MEOX2, RBPMS, TARBP1, SPRR2B, DIO2, ENO1, FGFBP1, TXNIP, ADA, NEAT1, PCSK1N, LYPD3, GSTA4, SERPINB3, S100A10, CAPNS1, RAD23B, RHCG, PFKL, TCF7, FHL1, BCL3,
DMD, RASA4, IGFBP6, PRMT1, UBE2S, MCOLN1, F12, PCDH9, GAL, MUC5B, DSP, SOSTDC1, KRT14, TCAF1, AKR1B10, FKBP10, TFF3, FLT3, RAB25, HSP90AA1, MARCKSL1, SCAMP1, PTPN13, SPRR3, GYPC,
KRT1, SOBP, AKIRIN1, CEACAM5, SCEL, DSG3, SEPTIN9, INHBA, ABCB1, MAGEA12, CD1E, CD99, KRT6B, PLA2G2A, ACTB, PPARG, ARHGEF40, TRIM29, MGP, PCCA, BAX, HEY1, HDAC1, TRAPPC3, GNAI1,
CLIC3, LAMA4, STK17A, CAPZB, SMARCD2, TMEM100, SATB2, PRKD1, FGFR3, ISLR, ENGASE, PPP2R2B, TFPI, CCL18, GLTP, CDC25B, TWF2, PRF1, THBS4, RPH3AL, DSC2, ANXA6, CXCL6, UBXN7, CSK,
CPT1A, DST, RET, NES, NPR3, STAT3, PCOLCE2, TUBB2A, GNAS, PRKCA, SLC1A1, HOXC10, LOXL1, PTGES, SPATA2L, CRK, SRPX, TIMM17B, PCSK1, TRIM16, DDX11, SEPTIN6, ASCL1, KLF9, GALNT11,
CLN5, WDTC1, ADAMTS1, AGR2, PPIC, KLK13, PRPF19, RHOC, PLIN3, DNAJC7, BCHE, MLF1, LAMA2, NRN1, MAGEA1, U2AF1, CCDC22, GPHN, RELN, RFTN1, CARMIL1, PTPN2, GPR87, ACOX2, SLC25A1,
SPINK2, TRPS1, GAP43, LZTFL1, ELOVL4, ENOX1, NID1, MAN1A1, KCNN2, BPHL, ZNF185, UBE2G2, EMP2, PTCH1, IVL, KRT16, PLCB1, CDH2, EMILIN1, RBBP4, ABCG1, NSMF, SFTPC, BMAL1, ADAMTS3,
ERG28, ATP5F1E, SLC25A6, DZIP1, ATP5F1D, SPRY2, TNFAIP3, LPIN1, TMEM204, MCL1, LPP, GSTZ1, ARHGEF10, CNR1, PRR5L, DKK1, PIGP, PFN1, KCNJ15, RPL36AL, RAMP1, SLURP1, CPEB1, GLDC, ITGBL1
